Organism: Homo sapiens
Source: Enrichr library Aging Perturbations from GEO
Set type: genes differentially expressed between older and younger samples
Resource: http://www.ncbi.nlm.nih.gov/geo/

Up-regulated or higher (287):
CLECL1, ZNF683, TNFRSF9, SCGB3A1, RPL13AP20, SOCS1, RARRES2, LOC101929239, HOXB6, RP1L1, MAPKAPK2, EGR3, ARHGDIA, SIPA1L3, EXOG, MMP3, GPR119, CCL3L1, VAX2, RPS11, GBP5, C11orf24, RPL35, MAS1, EGR1,
CCDC140, PLEKHF1, TEDDM1, RPS27A, H1-10, ODF4, MAPRE1, TTC16, DUSP2, ADARB2, OR52B6, ART4, RN7SL1, HLA-DQB1, LGALS12, IL2RB, SYT11, PDSS2, OR2AG2, RBPJL, CCL5, FAM219A, LGALS3BP, DCST1, CIB1,
FAM163A, RPS15A, PLAAT4, TTC7B, EIF1AY, OR52D1, NNMT, RPLP1, WASH7P, TUBA4A, KLF15, RPL18A, OR6N2, ROM1, CD48, LCE1B, HLA-G, ATF7, SNX32, RPL27A, BHLHE40, CXCR4, STRN, KDM5D, OR2W5,
ICAM3, GZMK, SERTAD1, KRT17, PRR15L, ATP1B2, RPS27, FAAP24, PSORS1C1, DDIT3, JUN, USH1G, ADAM7, CYSTM1, RNF166, PLK3, BCL2A1, RPS4Y1, PROK2, PASK, PFKFB3, CFL1, THOC2, SLC35D2, HOXB1,
RPL39, PLEKHN1, S100A1, H2AC18, S100A4, RPS15, TEX30, RPL18, CTXN1, IRX6, KCTD21, NAT14, ARHGEF40, GADD45B, GZMA, SLC46A2, BTG3, IFITM1, EIF1, BTG2, SS18L2, ADRB2, RPS3A, DNAH7, RPL13AP6,
RGMA, PMAIP1, TERF2IP, PPP1R14A, PADI1, RPS16, CELSR1, PAX9, RPL5, SEMA6B, ESPL1, RPS29, RPL12, CCL3, RGS1, DZANK1, RPL13A, OR51M1, HOXB2, SMAD7, RNF39, STAG3, GBA1LP, ZHX2, TXNIP,
PXN, VWA7, STS, BEND7, CST7, RPL31, FGFBP3, FRMPD3, GLIPR1L2, IFI44, CD99, DUSP8, OR4C13, HNRNPA1P10, MAP3K14, HS3ST3A1, MUCL3, CYP17A1, NBPF9, INSM1, CLSTN2, DIPK1A, RGS16, NSG2, CD6,
OSER1, HES1, PFN1, FMO2, TAMALIN, KRT1, IFI44L, FOSL2, CXCR3, M1AP, IGFBP3, EGR2, RPS20, SUN2, GPR132, DEFB123, RPL30, PLCH2, CCDC69, EPSTI1, NFS1, CRHR1, IGF2BP1, CCL3L3, MRPS23,
ACTA2, RPS19, PDE4D, GZMH, PLD2, CIRSR, H2AC20, ZFP36, RPS2, RPL23, ITM2A, RPL17, HOXA6, RPS4Y2, H2AJ, RPL13AP3, DPYSL4, TMEM163, RPS10, RPL26, VPS37D, TNF, FEV, CTSW, ANKRD53,
RPS28, PHLDB1, SUV39H2, TRIM58, MROH2B, TMEM207, RPL21, DNAJC5G, IFI27L2, LOC101927691, LOC101928714, RNA28S5, HEATR1, RAB6B, NUDT17, LOC401052, SLIT2, RPL7A, CDC37, PER1, RPS12, KRTAP9-3, GK2, LMNA, CCDC89,
HCN3, GABARAPL1, TNFAIP3, RPLP2, RGCC, SP6, MDGA1, GCM1, ARL4C, RACK1, SC5D, EEF1G, VSX2, LBP, B2M, JUND, H2BC11, IRF1, IDO2, ZFAND2A, POLD4, FAU, SELENOM, SOX13, RPS18,
OR2W3, JOSD1, RPS6, RPS14, CALHM1, LRRTM4, PLGRKT, SLC10A3, CHPT1, UBB, DDX3Y, SLC7A5

Down-regulated or lower (313):
AASDH, ABCA1, ACADM, ACAP2, ACKR3, ACTL6A, ACTR10, AGA, AGTPBP1, ALDH1A1, ALDH2, ALDH5A1, ALKBH8, ANKDD1A, ANP32AP1, APOBEC3A, AQP9, ARID3A, ARMCX2, ASGR1, ATMIN, ATP11B, ATP6V0A1, ATP6V1A, AZI2,
BEX3, BRD7P3, C5AR1, CALU, CAND1, CBR4, CCDC146, CCNB2, CCT5, CCT6A, CD14, CD248, CD33, CD38, CD47, CD55, CD93, CDC23, CDCA7L, CEBPA, CEBPD, CELA1, CEP20, CHST13, CHST15,
CHURC1, CIAPIN1, CLASP2, CLEC4A, CLN5, COG8, CPVL, CREG1, CRISPLD2, CRYZ, CSF1R, CWF19L2, CX3CR1, CYBB, CYP27A1, DBNDD1, DCAF12, DCAF7, DEFA1, DEFA1B, DEFA3, DENND2D, DHX38, DMAC1, DNAAF10,
DOCK8, DPYD, DUSP3, DYNC2I1, EAF2, EDAR, EIF2B2, EMILIN2, ENDOG, FAM53A, FBLN5, FCER1G, FES, FGL2, FLNB, FOLR3, FZD6, GASK1B, GCA, GCC2, GIMAP5, GIMAP8, GK5, GLS, GMCL1,
GNG8, GPA33, GPR160, GPR18, GTF2H3, GTF2IP1, H2BC3, H4C5, HCK, HHEX, HIBCH, HK3, HLA-DMB, HLA-DRB3, HLTF, HSD17B4, HSDL2, IARS2, IDH3A, IER3IP1, IGSF6, IL13RA1, IL18R1, ING2, INSIG2,
INTS8, IRAK3, ITGA4, ITGAM, ITPRIP, IVNS1ABP, JCHAIN, JKAMP, KBTBD11, KCTD12, KIDINS220, KLHL15, KLHL3, KPNA5, KRT73, KYNU, LAPTM4B, LGALS2, LILRA2, LMO2, LMOD3, LOC101928150, LRRC8D, LRRFIP1, LRRN3,
LUC7L3, LYN, LZIC, MANBA, MAP3K7CL, MAP3K8, MARCKS, MCEMP1, MCM4, METTL13, METTL3, MFF, MGST2, MIB1, MNDA, MRPS31, MS4A6A, MS4A7, MSRB1, MTARC1, MTMR11, MTRF1, MUS81, MYH10, NAAA,
NAPRT, NCBP1, NCF2, NEMP1, NFXL1, NLK, NOL9, NPL, NT5C2, NUAK2, NUP214, NUSAP1, OLIG1, OMA1, OSBPL11, OXR1, PADI4, PAPOLA, PAPSS1, PARP1, PCF11, PECAM1, PFKFB4, PID1, PIK3AP1,
PIP4P2, PLBD1, PLCG2, PLEKHA1, PLOD1, PLXDC2, PNISR, PPP1R21, PPP1R2C, PPP4R3B, PRAM1, PRDX3, PRPSAP2, PTBP2, PTGS2, PTPN12, PYGL, RAB10, RASA2, RBP7, REV1, RIMOC1, RLIG1, RNF175, RNU11,
RXRA, S100A12, S100A8, SAC3D1, SCARNA9, SDHD, SEC23IP, SEC24A, SEC62, SERPINE2, SH3BP5L, SH3YL1, SHTN1, SIGLEC10, SIRAL2, SIRPA, SKIC3, SLC25A29, SLC35A1, SLC35A3, SLC35A5, SLC39A10, SLFN5, SMC6, SMCO4,
SNORD13, SNORD46, SNX4, SPDL1, SPG11, SRPK1, ST13, STRADB, STT3B, STXBP3, STYXL1, SULT1B1, SWAP70, SYK, TBC1D9, TBXAS1, TCF3, TCFL5, TEX2, TFCP2, TIA1, TIGD5, TIGD7, TLR8, TMEM209,
TMEM254, TNFRSF10A, TNFSF10, TNS3, TOP2A, TPGS2, TRIM32, TRIP11, TRMT13, TSEN2, TST, TXNDC17, TYMS, TYROBP, UBE4A, UCHL3, UGDH, VAMP4, VAV1, VCAN, VPS35, VPS37C, VSIR, WDR11, WDR36,
XIST, XPO1, YBX3, ZDHHC17, ZFX, ZMYM4, ZNF404, ZNF467, ZNF558, ZNF559, ZNF641, ZNF679, ZNF91

Set: Human CD4+Tlyphocytes 29 years vs 52 years GSE62373 aging:173
Study: GSE62373
